Gene set: GSE153341_2_v_0_atf3_mouse
Species: Mus musculus (genes given as human orthologs)
Database: Harmonizome dataset RummaGEO Gene Perturbation Signatures
Description: wt 48h strain c57bl/6 spleen cd8 cells timepoint vs batf3.ko 48h strain c57bl/6 spleen cd8 cells batf3 ko timepoint (RummaGEO, )
Study: GSE153341
Link: https://rummageo.com/term-search?q=GSE153341
Set type: gene perturbation
Association: gene-gene perturbation associations by differential expression of genes across RNA-seq samples from NCBI GEO
Measurement: gene expression by RNA-seq

Increased expression (74):
- AGPAT4 (1-acylglycerol-3-phosphate O-acyltransferase 4)
- IL10 (interleukin 10)
- SAT2 (spermidine/spermine N1-acetyltransferase family member 2)
- CARNMT1 (carnosine N-methyltransferase 1)
- UNC119B (unc-119 lipid binding chaperone B)
- STX11 (syntaxin 11)
- DEXI (Dexi homolog)
- PXYLP1 (2-phosphoxylose phosphatase 1)
- H1-0 (H1.0 linker histone)
- ADSS1 (adenylosuccinate synthase 1)
- BASP1 (brain abundant membrane attached signal protein 1)
- SUDS3 (SIN3A corepressor complex component SDS3)
- DDIT4 (DNA damage inducible transcript 4)
- NDRG1 (N-myc downstream regulated 1)
- PINK1 (PTEN induced kinase 1)
- ARF6 (ARF GTPase 6)
- FAM131A (family with sequence similarity 131 member A)
- PRF1 (perforin 1)
- P2RY14 (purinergic receptor P2Y14)
- SLA (Src like adaptor)
- LTB (lymphotoxin beta)
- CNGA1 (cyclic nucleotide gated channel subunit alpha 1)
- PODNL1 (podocan like 1)
- CAPG (capping actin protein, gelsolin like)
- ANXA2 (annexin A2)
- TNFSF9 (TNF superfamily member 9)
- TMEM160 (transmembrane protein 160)
- LEMD2 (LEM domain nuclear envelope protein 2)
- PRSS16 (serine protease 16)
- IFRD1 (interferon related developmental regulator 1)
- PRDM1 (PR/SET domain 1)
- ADAM8 (ADAM metallopeptidase domain 8)
- SLC68A1 (solute carrier family 68 member 1)
- LRRC40 (leucine rich repeat containing 40)
- LGALS3 (galectin 3)
- PTMS (parathymosin)
- CCDC28B (coiled-coil domain containing 28B)
- TP53I11 (tumor protein p53 inducible protein 11)
- C1QTNF6 (C1q and TNF related 6)
- SMIM3 (small integral membrane protein 3)
- C1orf21 (chromosome 1 open reading frame 21)
- PLEKHG3 (pleckstrin homology and RhoGEF domain containing G3)
- NEURL3 (neuralized E3 ubiquitin protein ligase 3)
- FN3K (fructosamine 3 kinase)
- VSIR (V-set immunoregulatory receptor)
- GZMA (granzyme A)
- TXK (TXK tyrosine kinase)
- TMEM267 (transmembrane protein 267)
- UBASH3B (ubiquitin associated and SH3 domain containing B)
- DOK2 (docking protein 2)
- ANGPTL4 (angiopoietin like 4)
- NHS (NHS actin remodeling regulator)
- NAPRT (nicotinate phosphoribosyltransferase)
- ANKRD13C (ankyrin repeat domain 13C)
- PIMREG (PICALM interacting mitotic regulator)
- CHMP4B (charged multivesicular body protein 4B)
- PLEK (pleckstrin)
- AQP9 (aquaporin 9)
- PIWIL4 (piwi like RNA-mediated gene silencing 4)
- FUT7 (fucosyltransferase 7)
- PSTPIP1 (proline-serine-threonine phosphatase interacting protein 1)
- KLC3 (kinesin light chain 3)
- GZMB (granzyme B)
- TNS1 (tensin 1)
- SUSD3 (sushi domain containing 3)
- COXFA4L3 (cytochrome c oxidase associated subunit FA4L3)
- SAP30L (SAP30 like)
- RAB27A (RAB27A, member RAS oncogene family)
- BCL3 (BCL3 transcription coactivator)
- CHAC1 (ChaC glutathione specific gamma-glutamylcyclotransferase 1)
- PDCD1 (programmed cell death 1)
- GZMH (granzyme H)
- USF1 (upstream transcription factor 1)
- TRIM13 (tripartite motif containing 13)

Decreased expression (100):
ACAP2, AHCTF1, ANKIB1, ANKRD33B, ARFGEF1, ATP9A, BANK1, BATF3, BZW2, CCDC86, CCND2, CCR8, CEMIP2, CORO1C, CORO2A, DCAF7, DDX18, DHX33, DLG3, EDRF1, EMILIN2, ENC1, EPB41, EPS8L1, ESAM,
FMN2, FNIP2, GALNT7, GLUD1, GNA13, HIPK2, HLCS, HSPB1, INPP4B, ITGA6, KRT26, LIF, LRIG1, METAP1, MFN1, MPG, MXRA7, NAA16, NAT9, NDST1, NDUFAF1, NEDD4, NEK1, NF2, NFIX,
NOCT, NOP56, NPTX1, NR4A3, NUDCD3, NUP107, PCM1, PDCD4, PDRG1, PDXK, PIP4K2B, PKP4, PLXNC1, PPIP5K2, PRDM16, PSMD1, PUM2, RAP1GDS1, RBPJ, REV3L, RFWD3, RFX5, RFX7, RPS6KA3, RRN3,
SCN9A, SERPINB2, SERPINC1, SKIC3, SLAMF7, SLC15A2, SRF, ST6GALNAC2, STT3A, TBC1D16, TENT5D, TEX11, TLR1, TNPO3, TRIB1, TSPAN2, UBE3C, USP54, VPS33A, WDFY1, XPO6, XRN2, ZBTB8A, ZMAT3, ZNF365
